DPP4
Homo sapiens, Harmonizome dataset LINCS L1000 CMAP CRISPR Knockout Consensus Signatures

dipeptidyl-peptidase 4. The protein encoded by this gene is identical to adenosine deaminase complexing protein-2, and to the T-cell activation antigen CD26. It is an intrinsic membrane glycoprotein and a serine exopeptidase that cleaves X-proline dipeptides from the N-terminus of polypeptides. [provided by RefSeq, Jul 2008] (NCBI Entrez Gene Database, 1803)

Link: https://ncbi.nlm.nih.gov/gene/1803
Set type: gene perturbation
Association: gene-gene associations by differential expression of gene A following perturbation of gene B
Measurement: gene expression by L1000 assay

Increased expression (250):
XIC, CA2, ATP6V1D, TUBB2A, WASHC4, DEFB1, IFI27, IFI16, PEG3, ASPN, MBD1, LGALS13, MX1, COG7, CXCL12, ALOX5, S100A7, IFIT3, MCOLN1, NIBAN1, ATF3, MYBPC1, DCN, S100A9, PHLDA1,
EIF5A, S100A8, GOLM1, MAL, THBS2, IL6ST, CCL20, PI3, SERPINF1, COL5A2, IFI44, TREM1, GAS1, ISG15, PLIN2, CPE, SH3GLB1, SRPX, SPRR3, FABP5, CD200, IL32, MT1E, SLC5A6, SCGB1D2,
BRCA1, PLN, RUBCNL, SCGB2A2, SLN, PITX3, HTR2B, KLK10, IRF7, IFIT1, CEP15, SERPINB2, HS2ST1, IFI44L, MMP11, SLC16A1, ANXA3, RTN2, NPTX2, MAP1LC3B, ARPC3, DLK1, VCAN, ALB, DAXX,
BLNK, MT1HL1, JPT1, OAS2, HHEX, EVI2A, SERPINA5, H2AC6, ENTPD1, USP15, RGS4, HSPD1, GRB7, SPON2, SELL, LTB, RRAGD, ACTA2, CARHSP1, RAP1B, GARS1, PLS3, LCP1, NAT1, RNASET2,
NID1, RSAD2, RARRES2, KRT23, ANXA1, ME2, MCL1, OAS1, BAMBI, CORO1A, COL5A1, C7, NCF2, CAMK2N1, TSPAN7, S100P, ARG2, RCAN1, MT1X, HLA-DRB1, CNN3, ST3GAL6, ACTN1, MT1G, RGCC,
RRM2, LHFPL6, NPIPB3, CHST15, MME, MFAP5, GYPC, MARCKS, FERMT2, HSD17B6, AP1S2, CEMIP, HBB, ACAT2, DMD, MTUS1, LSM5, IFI6, F3, LEF1, KLK12, NFATC3, ADM, CCT2, CXCL8,
AKAP12, KLF4, DUOX2, GREB1, NREP, MED6, ANK2, IGFBP5, MICB, MYO1B, BBOX1, MT1H, EIF3M, EIF5, FHL1, PTGER4, ISG20, FCGBP, MAOB, GUCY2C, PAPSS2, ZNF91, TXLNA, RSL1D1, PCLAF,
IL1RAP, MDM2, UQCRC2, CDKN1A, SVIL, LST1, KRT1, KRT13, KCTD12, NOX4, ARMCX1, HSD11B2, TESC, GABRP, SPARC, GNAQ, UGP2, LPAR6, COL10A1, CD74, IFIT2, CRNN, SLC39A14, CEACAM1, IL10RB,
TMEM158, XPO7, JUN, MT2A, ATP5PD, RGS10, NOLC1, CASP10, ABAT, CEACAM5, CHI3L2, ZNF277, SPRR1A, ACTA1, KLK13, ZFPM2, SLC25A4, GDF15, BCL2A1, ROBO1, EDN1, BACH2, GLUL, KLF6, KLK8,
SNX10, HSPE1, GASK1B, KMO, THBS1, RANBP9, ABLIM1, CCN2, WIPI1, RPL36, SLC35E3, ATAD2, HACD3, CCNA2, CHPT1, GOT1, SRPX2, TARBP1, PDE4B, SHCBP1, PSAT1, ZNF43, TNFSF10, FCGR2B, CYB5R4

Decreased expression (249):
MAP7, RPS4Y1, KDM5D, AGR2, EIF1AY, PTGS2, TSPAN13, CRIP1, CDH3, AKAP8, CLU, CDH1, LIMCH1, CACNA2D2, FIS1, GRIA2, TMEM47, IGFBP6, MET, WDR7, ENPP2, PRKCZ, AKR7A2, NUDT9, CHAC1,
SFTPB, AUTS2, ELN, MAST4, AKR1C2, SPINT2, ADAMTS1, CTSZ, EFNB2, ITPR3, SERPINI1, ALDH7A1, UGT2B17, KLF5, GSTT1, PODXL, TBCD, CFH, RAPSN, CCDC92, AKR1C3, SLC4A4, IMPA2, MYO5C, CXCL9,
NR4A2, GOLIM4, SLC26A2, LAMA5, AGAP1, LTBP2, NFATC1, BTBD3, DDX3Y, FOXF1, PHACTR2, NECTIN3, RARRES1, TGM2, USP48, EML3, MBL2, ATP8A1, STX1A, DSP, DOCK9, LDOC1, CD8A, G6PD, TECR,
NDRG1, FLRT3, TPSAB1, SKIC2, AKR1C1, MAP3K5, IDO1, MYH11, MPPED2, FBN2, LPAR1, DACH1, JADE2, JPT2, PNKP, FOLR1, MECOM, LUC7L3, ID1, SMAD7, SEL1L3, MLPH, TGFB1, SCGB1A1, CHST2,
CHI3L1, SERPINB6, ABCG1, LRFN4, GGA1, AMD1, S100A2, EREG, SIDT2, DDX39A, INSM1, SLIT2, BRD2, ST3GAL5, LGR5, CCL19, HMGB3, APMAP, PLXND1, HOOK2, LSS, GZMB, PMP22, ACKR1, EPCAM,
ENO2, ZNF580, EPHB2, MSRB2, TBC1D16, EIF4G3, KCNE4, ALDH1A1, ZMIZ1, NEFH, EFHD2, BRD4, ABCA2, LTBP1, ADAMDEC1, CP, ADGRE2, TUBB4B, TNS3, NOTCH2, UPF3A, TSPAN4, USP9Y, KRT19, NOTCH3,
MTCL1, MYO6, FZD10, AP5M1, KRAS, EPHA4, INSIG1, ACACA, ACTN4, ZIC1, PPA2, TULP4, CD34, BMP6, PAXIP1, DCLK1, CD9, AK1, GPX3, ZNF532, PTPRD, RRS1, FAM13A, XYLT1, FTH1,
QDPR, NTS, PTP4A2, SLC39A6, CHST1, CRLF1, FLOT1, PLCB3, AHI1, TCTA, SRRT, COL9A2, USP7, SLC29A1, COL16A1, GALNT3, GSTA1, SH3BP4, KLRK1, SEMA6A, TRMT11, TBC1D5, PIP, PNISR, CD81,
CDC42BPB, PFKL, SIK1, SLC3A1, TFF3, RBPMS, DEGS1, STC1, VAMP3, ADIRF, OLFM1, PTPRA, GUSB, LRBA, TMEM260, SMAD6, SLC23A2, TIMP4, SF3B2, SFTPA2, TNK2, TRAF5, CSK, NAA15, COL4A3,
OLFML2A, PTGDS, NCOR2, CLIC3, GLB1, PDGFD, ZNF586, SUV39H1, ME1, PTER, TBX3, GNA11, STK25, BICRAL, IMPDH1, HIP1, PPP1R14B, SETD1B, PIK3R1, ODC1, RAB1B, MAN2C1, PRDX2, TP53
